# CPC015 MCF7 24H-dactinomycin-10.0

Organism: Homo sapiens
Source: Enrichr library LINCS L1000 Chem Pert
Set type: genes differentially expressed after treatment with a drug or compound
Resource: https://clue.io/

Up-regulated or higher (92):
PRPF18 GAPDH HTR3A MEIS3P1 HBB PPP6R1 GYG2 MAPRE3 ARHGAP22 ANAPC5 IFT122 ULK2 TMEM144 ANK1 NPY6RP COL4A1 PPID LRTM1 CCND2 OLFML2B HUS1 LDHC PLGRKT AGER MTMR7
DTNA NBR1 ADAM17 MT1G SYK COPZ1 CEP57 PNOC DPY19L2P2 ECEL1 IQCH CTNNA1 OAS2 MPP3 DDR1 NUBP2 BIN3 NUP42 HAX1 ATP6V0C IGF1R ERG LIG3 GTF2H2B KNL1
PSMA7 ABCC3 CALM1 CDK13 TSSK2 NCR3 HIC2 ARHGAP19 KCNJ3 LMF2 MAP2K2 DPT TBXA2R CAT PGD NOL3 ADARB1 TGFB2 ANGPT2 HAVCR1 AP2B1 PPIB CYP1A2 NOX4 IFT20
ATP6V0A1 CDK10 NCK2 PKP3 ZNF512B AHCYL2 DLGAP1 BDH2 KANSL2 ACSBG1 ZFAND5 HNF4A E2F3 APOA1 UBR5 HOOK2 DOCK9

Down-regulated or lower (134):
ABCF1, ACAT1, ACTB, ADAM10, ADAM22, ADCK2, AGK, AICDA, ALDOC, ANKRD36BP2, APBB2, ARAP2, ARG2, ARHGAP28, ARHGAP44, ARHGEF12, ARID5B, ARIH2, ARMH3, ARRB2, ASMT, ATG9A, ATP2A3, ATP2C1, ATP6V1D,
BABAM2, C8A, CA12, CALM1, CAPNS1, CARMIL1, CASP3, CBX8, CCDC33, CCDC40, CCHCR1, CCNL1, CCNT2, CD24, CD3G, CD4, CD7, CDON, CENPC, CEP112, CES3, CHD3, CIITA, CNOT4, CNTLN,
COL4A6, CREB3L1, CREBL2, CRYZ, CYP4A11, DAXX, DCP1A, DEGS1, DHRS2, DNAI2, DNAJA3, DNAJC4, DSP, EEF1D, ELF5, ELK4, ELP5, EML3, ENG, ERAP1, ERAP2, ESRRA, ETF1, EXOC3, FAP,
FBRS, FOXN1, FTCD, GALNT7, GGTLC2, GIP, GNPAT, GNPDA1, GPD2, GPR37L1, GPX7, HAND2, HFE, HGF, HIF1AN, HIKESHI, HLTF, HOXD11, HROB, HTR3B, IGHM, INPP1, IPO13, JADE2, JMJD6,
KAT6A, KIF14, METRN, MNAT1, MYL9, NALF2, NNT, NPEPL1, NUSAP1, OXA1L, PAK6, PCBD1, PHGDH, PKLR, PPP1R14B, PRCP, RAB3GAP1, REEP4, RFC2, SCP2, SGCB, SKIC2, SLC25A14, SMNDC1, SOX11,
SPAG7, STAT5B, TIMP2, TMEM97, ZNF586, ZNF839, ZSCAN12, ZSCAN16, ZYX
